Organism: Homo sapiens
Source: Enrichr library LINCS L1000 Chem Pert
Set type: genes differentially expressed after treatment with a drug or compound
Resource: https://clue.io/

Up-regulated or higher (164):
ADH5, CHP2, UTP14A, NALF1, APBB2, GOLGA3, ALOX5AP, ATP2B1, DLEC1, SLC5A6, PGR, CCR1, MPC2, APEH, CARMIL1, PSMA2, SIRT3, CEP85, CCDC25, ITGB4, ARHGEF3, ATP1A1, CAPN10, CLN8, GPR107,
TM4SF1, JPT2, EDA, HDAC6, HGD, MAIP1, CAV2, TRIM13, CLDN7, NRSN2, ATXN2L, HOMER2, HACD3, CEP72, APOOL, ATP1B2, ATP11A, HADH, CACNG4, UBQLN2, PSME4, P2RY13, CD244, JUN, PAX4,
FNDC4, NPC1, KIF5C, ARMC1, BCLAF1, NPHP4, CCL25, ANXA2P1, CCDC91, HDGFL3, NR3C1, MOG, PMS2P3, KCNK15, ARHGAP35, FBXL12, CA14, HLF, ACTG1, SMYD3, NOTCH1, ASPH, KIF18B, HEMK1, ECEL1,
CXCR5, CUL5, LAP3, ARL6IP1, NOP14-AS1, OGFOD1, DR1, EMG1, UBE2C, RAP1GAP, HYMAI, ALDH7A1, CCDC59, ATP2C1, TBC1D1, GZMA, NEU2, NOL7, NRTN, DTNA, CD24, ZNF148, AQP1, CNPPD1, AOC3,
FAIM, OR2B2, LAMA4, ATP2B3, COPZ2, PRPSAP2, CACNG5, DNAH6, EN1, ITGA7, B9D1, NOS3, ARID5B, EIF1AX, ALG8, CLCNKB, CHD8, CYP4F12, CENPS, AP2S1, ALG12, PCLAF, ATP5F1D, RNGTT, ZXDB,
HNF4A, CDK10, ZNF821, ZWINT, CEP76, BCKDK, AKR1B1, TAF4, AAGAB, CEP57, TG, ATXN10, CD44, CNPY2, ABCA5, PKP3, ARHGAP33, HNF4G, PGRMC1, DCHS2, GCLC, CMAS, C11orf71, GABRB3, IL27RA,
HAVCR1, SH3BP5, ITGA4, IL22RA1, FAM149B1, CHRNA3, BATF, AURKA, GPR22, PHKB, AKT3, AK2, HNRNPAB, GLP2R

Down-regulated or lower (145):
- CCND3 (cyclin D3)
- ACSL1 (acyl-CoA synthetase long chain family member 1)
- SQSTM1 (sequestosome 1)
- NGRN (neugrin, neurite outgrowth associated)
- PCM1 (pericentriolar material 1)
- TMEM144 (transmembrane protein 144)
- GYG2 (glycogenin 2)
- HMGB3P1 (high mobility group box 3 pseudogene 1)
- RNPS1 (RNA binding protein with serine rich domain 1)
- APPBP2 (amyloid beta precursor protein binding protein 2)
- ZSCAN12 (zinc finger and SCAN domain containing 12)
- TLE6 (TLE family member 6, subcortical maternal complex member)
- DSCR4 (Down syndrome critical region 4)
- JMJD6 (jumonji domain containing 6, arginine demethylase and lysine hydroxylase)
- RFX5 (regulatory factor X5)
- DHPS (deoxyhypusine synthase)
- PTPN13 (protein tyrosine phosphatase non-receptor type 13)
- EYA2 (EYA transcriptional coactivator and phosphatase 2)
- PPIC (peptidylprolyl isomerase C)
- CUL9 (cullin 9)
- STAT5B (signal transducer and activator of transcription 5B)
- TSR3 (TSR3 ribosome maturation factor)
- ZNF586 (zinc finger protein 586)
- DPF2 (double PHD fingers 2)
- ASGR1 (asialoglycoprotein receptor 1)
- NRAS (NRAS proto-oncogene, GTPase)
- KCNK5 (potassium two pore domain channel subfamily K member 5)
- GABRR2 (gamma-aminobutyric acid type A receptor subunit rho2)
- TASOR2 (transcription activation suppressor family member 2)
- ABCG1 (ATP binding cassette subfamily G member 1)
- KRT31 (keratin 31)
- ZNF274 (zinc finger protein 274)
- ARMH3 (armadillo like helical domain containing 3)
- TPI1 (triosephosphate isomerase 1)
- B3GALT1 (beta-1,3-galactosyltransferase 1)
- SGCB (sarcoglycan beta)
- DAP (death associated protein)
- PPP1R14B (protein phosphatase 1 regulatory inhibitor subunit 14B)
- ZNF839 (zinc finger protein 839)
- CORIN (corin, serine peptidase)
- NREP (neuronal regeneration related protein)
- CLPTM1 (CLPTM1 regulator of GABA type A receptor forward trafficking)
- PDLIM1 (PDZ and LIM domain 1)
- ADD3 (adducin 3)
- RECK (reversion inducing cysteine rich protein with kazal motifs)
- PPP6R1 (protein phosphatase 6 regulatory subunit 1)
- NIT1 (nitrilase 1)
- USP6NL (USP6 N-terminal like)
- IPO13 (importin 13)
- CLEC1B (C-type lectin domain family 1 member B)
- CD320 (CD320 molecule)
- HRK (harakiri, BCL2 interacting protein)
- ALDOA (aldolase, fructose-bisphosphate A)
- FYN (FYN proto-oncogene, Src family tyrosine kinase)
- ADGB (androglobin)
- ADCK2 (aarF domain containing kinase 2)
- ADAMTS2 (ADAM metallopeptidase with thrombospondin type 1 motif 2)
- WDTC1 (WD and tetratricopeptide repeats 1)
- DNAJB6 (DnaJ heat shock protein family (Hsp40) member B6)
- ARHGAP19 (Rho GTPase activating protein 19)
- CAMSAP2 (calmodulin regulated spectrin associated protein family member 2)
- GGTLC2 (gamma-glutamyltransferase light chain 2)
- NRG1 (neuregulin 1)
- MBNL1 (muscleblind like splicing regulator 1)
- APOC4 (apolipoprotein C4)
- ANK1 (ankyrin 1)
- ATF6 (activating transcription factor 6)
- COG7 (component of oligomeric golgi complex 7)
- CXCL6 (C-X-C motif chemokine ligand 6)
- CALU (calumenin)
- EGFR (epidermal growth factor receptor)
- IGFBP1 (insulin like growth factor binding protein 1)
- DBF4B (DBF4B-CDC7 kinase regulatory subunit)
- EDN1 (endothelin 1)
- DEGS1 (delta 4-desaturase, sphingolipid 1)
- EXOSC2 (exosome component 2)
- DHRS2 (dehydrogenase/reductase 2)
- NUS1P3 (NUS1 pseudogene 3)
- EED (embryonic ectoderm development)
- PPWD1 (peptidylprolyl isomerase domain and WD repeat containing 1)
- CHEK2 (checkpoint kinase 2)
- CACNA1S (calcium voltage-gated channel subunit alpha1 S)
- ZYX (zyxin)
- ICAM3 (intercellular adhesion molecule 3)
- GTF2E2 (general transcription factor IIE subunit 2)
- SKP1 (S-phase kinase associated protein 1)
- AUP1 (AUP1 lipid droplet regulating VLDL assembly factor)
- GALE (UDP-galactose-4-epimerase)
- FBXW7 (F-box and WD repeat domain containing 7)
- DUSP7 (dual specificity phosphatase 7)
- CACNA1I (calcium voltage-gated channel subunit alpha1 I)
- STAT3 (signal transducer and activator of transcription 3)
- C3 (complement C3)
- ACTL7A (actin like 7A)
- ZSCAN16 (zinc finger and SCAN domain containing 16)
- UBE2J1 (ubiquitin conjugating enzyme E2 J1)
- PIK3R4 (phosphoinositide-3-kinase regulatory subunit 4)
- CLEC4E (C-type lectin domain family 4 member E)
- FUBP1 (far upstream element binding protein 1)
- TMEM97 (transmembrane protein 97)
- BCAN (brevican)
- AHCYL2 (adenosylhomocysteinase like 2)
- MAP4K4 (mitogen-activated protein kinase kinase kinase kinase 4)
- AICDA (activation induced cytidine deaminase)
- SNHG20 (small nucleolar RNA host gene 20)
- CHL1 (cell adhesion molecule L1 like)
- ANO2 (anoctamin 2)
- ACAA1 (acetyl-CoA acyltransferase 1)
- MAPKAPK2 (MAPK activated protein kinase 2)
- APBB2 (amyloid beta precursor protein binding family B member 2)
- BRCA2 (BRCA2 DNA repair associated)
- DCAF7 (DDB1 and CUL4 associated factor 7)
- KIF14 (kinesin family member 14)
- SPICE1 (spindle and centriole associated protein 1)
- ARHGAP25 (Rho GTPase activating protein 25)
- LINC01565 (long independently transcribed non-coding RNA 1565)
- ACTG1 (actin gamma 1)
- DCAF16 (DDB1 and CUL4 associated factor 16)
- ATP8B4 (ATPase phospholipid transporting 8B4 (putative))
- ASGR2 (asialoglycoprotein receptor 2)
- KAZN (kazrin, periplakin interacting protein)
- HROB (homologous recombination factor with OB-fold)
- CARD10 (caspase recruitment domain family member 10)
- GAS7 (growth arrest specific 7)
- ZZEF1 (zinc finger ZZ-type and EF-hand domain containing 1)
- GAP43 (growth associated protein 43)
- GCNT3 (glucosaminyl (N-acetyl) transferase 3, mucin type)
- MSH6 (mutS homolog 6)
- BLMH (bleomycin hydrolase)
- FOXO4 (forkhead box O4)
- WHRN (whirlin)
- POLR1HASP (POLR1H antisense, pseudogene)
- CHN2 (chimerin 2)
- HMG20B (high mobility group 20B)
- KHDC1L (KH domain containing 1 like)
- PVRIG (PVR related immunoglobulin domain containing)
- SINHCAF (SIN3-HDAC complex associated factor)
- ANO1 (anoctamin 1)
- CKLF (chemokine like factor)
- ADAM28 (ADAM metallopeptidase domain 28)
- CCL22 (C-C motif chemokine ligand 22)
- TIMP2 (TIMP metallopeptidase inhibitor 2)
- USP14 (ubiquitin specific peptidase 14)
- TUBB6 (tubulin beta 6 class V)
- COPB2 (coat protein complex I subunit beta 2)

Set: CPC006 A549 6H-salermide-120.0
